Organism: Homo sapiens
Source: Harmonizome dataset NIBR DRUG-seq U2OS MoA Box Gene Expression Profiles
Set type: drug perturbation
Association: gene-drug perturbation associations by differential expression of gene following drug perturbation
Measurement: gene expression by RNA-seq

Increased expression (40):
- PRDX2 (peroxiredoxin 2)
- FKBP1A (FKBP prolyl isomerase 1A)
- UBE2C (ubiquitin conjugating enzyme E2 C)
- GPR84 (G protein-coupled receptor 84)
- PPDPF (pancreatic progenitor cell differentiation and proliferation factor)
- SF3B6 (splicing factor 3b subunit 6)
- RPS18 (ribosomal protein S18)
- SAA4 (serum amyloid A4, constitutive)
- SERP1 (stress associated endoplasmic reticulum protein 1)
- TIMM8B (translocase of inner mitochondrial membrane 8 homolog B)
- C12orf57 (chromosome 12 open reading frame 57)
- MRPL37 (mitochondrial ribosomal protein L37)
- PRAF2 (PRA1 domain family member 2)
- RPL28 (ribosomal protein L28)
- VAPA (VAMP associated protein A)
- HSPB1 (heat shock protein family B (small) member 1)
- PRRX2 (paired related homeobox 2)
- SAP30BP (SAP30 binding protein)
- SNU13 (small nuclear ribonucleoprotein 13)
- TPM2 (tropomyosin 2)
- PPME1 (protein phosphatase methylesterase 1)
- OTOP2 (otopetrin 2)
- CTSD (cathepsin D)
- UCK2 (uridine-cytidine kinase 2)
- MORF4L2 (mortality factor 4 like 2)
- DOCK2 (dedicator of cytokinesis 2)
- MBOAT7 (membrane bound acylglycerophosphatidylinositol O-acyltransferase MBOAT7)
- APEH (acylaminoacyl-peptide hydrolase)
- PCBP2 (poly(rC) binding protein 2)
- MMP14 (matrix metallopeptidase 14)
- KRT18 (keratin 18)
- CSNK2B (casein kinase 2 beta)
- RNPEP (arginyl aminopeptidase)
- POLR2F (RNA polymerase II, I and III subunit F)
- LBHD1 (LBH domain containing 1)
- TUBB (tubulin beta class I)
- SIK3 (SIK family kinase 3)
- CDC20 (cell division cycle 20)
- RPL31 (ribosomal protein L31)
- RPL36A-HNRNPH2 (RPL36A-HNRNPH2 readthrough)

Decreased expression (37):
CNBD2, DGKD, RPL10A, ARFGEF2, NME1-NME2, ATP5PO, PLEKHF1, MTCH1, POTEF, PPRC1, CAPZA1, LTV1, RPS23, CUL7, TMED2, RPS27A, SMYD2, MRPL21, RPS20, TMEM50B, KRT10, RPS8, RPL34, LAMTOR5, RPL7A,
ACTG1, ELAVL1, ATP5F1B, CDC42, GTF3C6, TOMM7, HIGD2A, COA3, MRTFB, RPS12, MPP3, RPL5

Gene list: AA-59-HG56_1uM
Dose=1uM, Metolazone, Carbonic Anhydrase Type VII Inhibitors targeting CA4, CA5A, CA7, CA12, CA5B (Novartis, 4170)
Link: https://pubchem.ncbi.nlm.nih.gov/compound/4170
